Organism: Homo sapiens
Source: Harmonizome dataset CM4AI KOLF21J CRISPRi Gene Perturbation Atlas
Set type: gene perturbation
Association: gene-gene perturbation associations by differential expression of gene A following perturbation of gene B
Measurement: gene expression by RNA-seq

Increased expression (299):
CRHR1 ST18 FNDC7 FRMPD1 XKR9 DAPL1 SLC5A11 PDF JAKMIP1 TNFRSF1B GDF6 CPED1 PTAFR MYL7 HSD17B1 GPER1 SHOX SPATA31H1 HSD3B7 SH2D1B EXD1 GPR34 IZUMO1 KRT86 TBX22
SPATS1 CORIN MINDY4B RPL8 PANK4 SLC6A3 HYAL4 SLC6A7 FGD2 SLC6A4 ZNF740 FAM167B RP1L1 BTN1A1 NIPSNAP3B SLC16A11 MS4A4E TNFRSF6B FAM180A LYST SPINK1 ERN2 SART1 HCST NT5E
TDRD6 C9orf152 GMFG COPZ2 PTGS1 TSHZ1 RAC2 TMC8 ETV7 FAM110D PCDH8 GADL1 OSR2 GSTM5 AADACL3 PAX6 CACNA1I APOA2 ADAM33 COL8A1 LRG1 OLFM4 ADAD2 CXCL1 WT1
LRRC8C-DT FOXN4 SLC2A9 APOBEC3G SMPX RPS2 RPS4X NHLH1 BDKRB2 IMPG2 GATA1 HNF1B GPR85 FMO2 RGP1 C17orf113 LOC122526780 LOC124904542 CFAP276 RTL5 PLAAT4 CRPPA VSIR GIPC3 OPRM1
AMBP MYH2 ARHGAP15 VCX3A DMP1 PRB3 TMEM229B NCAN TMEM236 HHEX GUCA1B NCBP2L NDRG1 GJA3 ZNF285 ALB TNFRSF18 CHODL ADPRH NR0B1 EXOC3L1 MYOT SLC45A2 TLR6 RPL13
TMEM17 OR2AT4 NR1I3 FAM178B MEOX1 RASL10A TNFSF9 NPAS4 GDPD3 P2RX7 OPRK1 NT5DC4 ALAS2 APOH PCDHGB2 ITGBL1 SIGLEC11 IDI2 IER5L FADS6 NT5C1B ACKR1 CSF1R CCNI2 TCAP
BCL2L15 NTSR1 NIM1K CD200R1 OR56A4 TEKT5 VWA7 SHISA8 NOX3 HUS1B KLF2 GOLGA6D AKNAD1 KLK7 CXCR4 RETNLB MSR1 MOB3C TBX1 PRPH GPR18 RSPH10B2 KLHL6 KLK2 NPFFR1
EVPL LPO ZNF396 SGMS2 ADAM11 FAM151A ANKRD63 KCNK15 HLA-DMB PADI4 DKK2 SFTA2 FGF9 RAD9B SCIN CYSRT1 EBI3 GOLGA8R GALP FCER1G DRC7 CASQ1 KCNA7 MLC1 PRAP1
PTCRA GSC2 LRRC39 LY6G5C THEM6 PTPN7 AGBL4 KCNJ10 SCGB3A1 TSPAN16 BPIFC TTC36 LHB INSL6 BCL2L13 PFKFB1 ECM1 RELN IQGAP3 ACADL ST8SIA5 FBLL1 WTAP SEMA4F FUCA1
LRRC3 THAP7 ASB14 H1-1 RPS12 PRIMPOL YJU2B SIDT2 SPATA32 TRAF3IP2 SERPINB9 S1PR1 DRP2 FKBP3 RPL10 STK25 TRUB2 ERICH6 LAGE3 AKR1D1 CHL1 BRI3 RPL3 ATP6V1D SAP30BP
ATP5IF1 CSAD RPL10A MTM1 NIPSNAP2 TSBP1 TSPYL5 VIM TBC1D14 RPL18 DYNC2LI1 PPP1CA RBFOX3 TAMM41 LOC728743 TYW1 TRAK2 ST14 C14orf119 ISG20L2 PTAR1 CD99L2 ZNF619 GPAT4 NUDT16
EEF1A1 FSBP G3BP2 SLCO4C1 MRPS24 MINDY2 GSPT2 PPM1G DDX52 ATP5MF PHF5A ZDHHC24 EIF3K MAP7D3 TRMT61A REL EIF4H MYADM GPI EPHA4 MAPK8IP1 PPM1M PLD5 FBXO2

Decreased expression (130):
RNF2, TMEM233, DPF1, XIAP, OSBPL9, MTDH, PLA2G4A, HRH3, KIF5C, TSPAN10, SMAD3, RFX1, FRZB, HIPK2, CLCN1, GRK6, ZFP41, LRRC51, VIRMA, BCORL1, FKBPL, PLD6, TRIM73, TLCD2, F13A1,
S100A1, ST8SIA4, NUDT17, ZNF575, IFI27, GPR171, B3GNT4, FAM181B, ARHGEF25, C8orf48, BTBD18, CD200R1L, TRIM47, NYAP1, VSTM2B, UCP3, GABRD, HRH1, OR2F1, MROH8, IQUB, SLC45A1, SMIM43, NTF4, POM121L2,
ELFN1, ADAP1, CLUL1, SPACDR, TMPRSS5, CBX8, COL4A6, IGSF10, AQP5, ZFP28, ANKRD65, CRLF2, FBP1, ESR1, DPP4, KIT, SLC7A3, NFE2L3, P2RX4, CGAS, HSD11B1L, CPN1, PRPS2, ZNF853, ZDHHC21,
DPY30, LRRC9, MOB3A, CDADC1, ZBTB48, INO80C, ZNF789, LHFPL2, SLC25A29, SAC3D1, AP5M1, CNOT6L, SLC25A33, PKHD1, CTNNA2, ZNF462, ATRAID, FAH, SLC6A11, CRYBB1, MYG1, H2BC15, ZBTB44, GCLC, ZDHHC3,
PBX3, UAP1, ARPP19, IMPA1, UBE2G1, HYKK, BANK1, HNRNPH1, RDH11, TWSG1, ADGRL3, GMPR, PYCR3, KDM2B, PTCD2, CABLES1, NR3C1, SPOPL, TBC1D9B, ADAMTS19, MUC4, DMXL2, FHIP1A, ECT2L, DHFR,
TLL2, AASS, FEZF1, PPA2, DOLPP1

Gene set: ID2
inhibitor of DNA binding 2, dominant negative helix-loop-helix protein. The protein encoded by this gene belongs to the inhibitor of DNA binding family, members of which are transcriptional regulators that contain a helix-loop-helix (HLH) domain but not a basic domain. Members of the inhibitor of DNA binding family inhibit the functions of basic helix-loop-helix transcription factors in a dominant-negative manner by suppressing their heterodimerization partners through the HLH domains. This protein may play a role in negatively regulating cell differentiation. A pseudogene of this gene is located on chromosome 3. [provided by RefSeq, Aug 2011] (NCBI Entrez Gene Database, 3398)
